Set: BRD-K94176593_-666_HEPG2_6.0_h_10.0_um
Species: Homo sapiens
Database: Harmonizome dataset LINCS L1000 CMAP Signatures of Differentially Expressed Genes for Small Molecules
Set type: small molecule perturbation
Association: gene-small molecule associations by differential expression of gene following small molecule perturbation
Measurement: gene expression by L1000 assay

Increased expression (32):
- 1060P11.3
- ABCC4 (ATP binding cassette subfamily C member 4 (PEL blood group))
- ACTN1 (actinin alpha 1)
- AK4 (adenylate kinase 4)
- ASPN (asporin)
- CLIC4 (CLIC family member 4)
- CNOT4 (CCR4-NOT transcription complex subunit 4)
- DDIT4 (DNA damage inducible transcript 4)
- EGR1 (early growth response 1)
- EMP3 (epithelial membrane protein 3 (MAM blood group))
- FUCA1 (alpha-L-fucosidase 1)
- HERPUD1 (homocysteine inducible ER protein with ubiquitin like domain 1)
- IER3 (immediate early response 3)
- IFI44L (interferon induced protein 44 like)
- IGF2BP3 (insulin like growth factor 2 mRNA binding protein 3)
- INPP1 (inositol polyphosphate-1-phosphatase)
- KCNJ15 (potassium inwardly rectifying channel subfamily J member 15)
- LTF (lactotransferrin)
- MAP7 (microtubule associated protein 7)
- NT5E (5'-nucleotidase ecto)
- PHLDA1 (pleckstrin homology like domain family A member 1)
- PHLDA2 (pleckstrin homology like domain family A member 2)
- PLAAT4 (phospholipase A and acyltransferase 4)
- PODXL (podocalyxin like)
- PSAT1 (phosphoserine aminotransferase 1)
- RRP8 (ribosomal RNA processing 8)
- SEC62 (SEC62 preprotein translocation factor)
- SLC7A11 (solute carrier family 7 member 11)
- STAT1 (signal transducer and activator of transcription 1)
- TFPI (tissue factor pathway inhibitor)
- TPD52L1 (TPD52 like 1)
- TRAC (T cell receptor alpha constant)

Decreased expression (54):
- TUBA1A (tubulin alpha 1a)
- ADIRF (adipogenesis regulatory factor)
- NUP85 (nucleoporin 85)
- SFN (stratifin)
- CEP15 (centrosomal protein 15)
- TFRC (transferrin receptor)
- TSPAN8 (tetraspanin 8)
- REG3A (regenerating family member 3 alpha)
- EMP2 (epithelial membrane protein 2)
- ENC1 (ectodermal-neural cortex 1)
- GJA1 (gap junction protein alpha 1)
- HSPH1 (heat shock protein family H (Hsp110) member 1)
- SEMA3C (semaphorin 3C)
- C2CD5 (C2 calcium dependent domain containing 5)
- TCF4 (transcription factor 4)
- PKIA (cAMP-dependent protein kinase inhibitor alpha)
- COL6A1 (collagen type VI alpha 1 chain)
- CEBPA (CCAAT enhancer binding protein alpha)
- P2RY14 (purinergic receptor P2Y14)
- PGK1 (phosphoglycerate kinase 1)
- PDGFRA (platelet derived growth factor receptor alpha)
- LYVE1 (lymphatic vessel endothelial hyaluronan receptor 1)
- IGFBP5 (insulin like growth factor binding protein 5)
- NPTX2 (neuronal pentraxin 2)
- GPX3 (glutathione peroxidase 3)
- ZNF586 (zinc finger protein 586)
- FBXO21 (F-box protein 21)
- HSPA8 (heat shock protein family A (Hsp70) member 8)
- COL6A2 (collagen type VI alpha 2 chain)
- SMYD2 (SET and MYND domain containing 2)
- SPARCL1 (SPARC like 1)
- JPT1 (Jupiter microtubule associated homolog 1)
- IGFBP2 (insulin like growth factor binding protein 2)
- TMSB15A (thymosin beta 15A)
- DHRS2 (dehydrogenase/reductase 2)
- PLBD1 (phospholipase B domain containing 1)
- OLFM4 (olfactomedin 4)
- GNAS (GNAS complex locus)
- GATA3 (GATA binding protein 3)
- MAPRE2 (microtubule associated protein RP/EB family member 2)
- ID4 (inhibitor of DNA binding 4)
- ID2 (inhibitor of DNA binding 2)
- MAF (MAF bZIP transcription factor)
- ALDH3A2 (aldehyde dehydrogenase 3 family member A2)
- LGR5 (leucine rich repeat containing G protein-coupled receptor 5)
- YWHAZ (tyrosine 3-monooxygenase/tryptophan 5-monooxygenase activation protein zeta)
- TMEM100 (transmembrane protein 100)
- KCNK3 (potassium two pore domain channel subfamily K member 3)
- NUSAP1 (nucleolar and spindle associated protein 1)
- RARRES1 (retinoic acid receptor responder 1)
- NEFH (neurofilament heavy chain)
- MAN1A1 (mannosidase alpha class 1A member 1)
- CYP4B1 (cytochrome P450 family 4 subfamily B member 1)
- ZW10 (zw10 kinetochore protein)
